Organism: Homo sapiens
Source: Harmonizome dataset Carcinogenome Chemical Perturbation Carcinogenicity Signatures
Set type: small molecule perturbation
Association: gene-small molecule perturbation associations by differential expression of gene following small molecule perturbation
Measurement: gene expression by L1000 assay

Increased expression (828):
ABHD4, ABCB6, LSR, CCDC92, CDPF1, INPP1, BLCAP, DUSP14, PRKCD, TUBB6, RFNG, DDB2, MICALL1, GNAI1, P4HA2, CPSF4, ANKRD10, ADO, LOXL1, PNKP, RALGDS, LRP10, ALAS1, PMAIP1, GPC1,
KLHL21, PSMB8, KEAP1, POLD4, RPS6KA1, NISCH, LGMN, TESK1, GAA, CCP110, TXLNA, TERF2IP, YTHDF1, DYRK3, INPP4B, ADGRG1, CBR1, SKIC2, RIPK1, FOSL1, SHB, UBQLN2, MLLT11, ADRB2, ABCF3,
KIFBP, LPAR2, ZNF79, FBXL12, ABCC5, BAG3, DRAP1, PSMB10, TXNL4B, SHC1, TOR1A, SPATA20, STXBP2, NMU, DFFA, DNAJB2, FOXO4, ATG9A, NIT1, MCOLN1, TNFSF9, BECN1, PRKCQ, SLC75A1, PIK3R3,
RIC8A, MAP7D1, TBC1D10C, EML3, TIGAR, IL4R, H2BC21, DHRS7, TFE3, GSTZ1, IGFBP3, CCND3, SCPEP1, VAT1, KHDC4, MBD1, OSGIN1, FRS2, RALB, NFKBIA, SETD1A, RXYLT1, CDC45, SURF2, CDC25B,
COL17A1, RNF25, TIMP2, FDXR, SCAND1, FOXJ3, THSD1, CYP4F11, EAPP, FXR2, PRICKLE3, DGAT1, TSEN2, NFKBIL1, PLEKHM2, TBPL1, FEZ2, PHLDA3, CSRNP2, ARAP1, CLBA1, DDR1, TWF2, SLC25A22, PORCN,
BRMS1L, PRAF2, TBC1D31, MINDY1, FAH, FPGS, TBXA2R, CABYR, LRRC41, PRCP, USP19, PLK3, CDK9, TOE1, PIGQ, MAPK13, STX1A, CASC3, BAX, ARSA, NRBF2, KCTD5, COL7A1, TXNRD1, ROGDI,
MICALL2, PELO, LRPAP1, FKBPL, TGFB3, HGS, FBRS, UBE2Q1, DUSP3, TNIP1, TLE3, NGRN, GZMM, BAMBI, PLCB3, CREG1, FASN, SERPINE1, ATMIN, ZNHIT2, TNFRSF13B, DOHH, CDK5RAP1, CDK5R1, TRIM68,
ZFTRAF1, SLC10A3, STAT3, VPS28, RGPD1, RND1, XPC, INTS5, CGRRF1, SLC22A1, IP6K2, KDM3A, KIF17, CEP76, GABARAPL1, SGCB, KIFC3, MDFI, ZBTB48, RIN1, PLEC, BAD, SBDS, DNASE1L1, CDKN2B,
PHTF1, PITPNM1, SLFN12, STK16, GADD45G, ZNF557, SGSH, STAT4, HPSE, ULBP2, NAA60, MSX2, TRIM8, GDI1, ATP6AP1, FBXL8, MSMB, ZNF45, BRD2, MADD, ZNF768, GADD45A, GALNS, STIP1, LAMB3,
LY6H, ZNF646, AIRIM, SMIM40, OPLAH, ADAM8, PHF1, MBOAT7, SFXN3, ZNF276, TCP11, KLHL36, CORO1A, H2AB2, TCF15, TAF1C, FUCA1, ICAM5, SLC6A15, CCDC86, MYF5, PAOX, TRAPPC14, GBA1, TUT7,
AVPI1, STEAP4, PRKCZ, FHIP2B, ALOX15B, GDE1, DNAL4, PSMD2, ABL1, FSTL3, NOP2, POLL, SEC14L2, ROM1, ELMO2, CYTH3, PINK1, ATG2A, RAB5IF, E4F1, CTTN, GNG10, BAK1, MED9, MON1B,
ZFR2, MAD2L1BP, ELAC2, PACSIN3, CSNK1E, MAFK, PPM1D, ARAP2, FASTKD5, GSDME, VPS9D1, PRR14, TEAD3, CDR2L, RAB11FIP2, GRWD1, ZNF668, ULK1, PTPN6, CCNL2, GTF2F1, TPRA1, TSKU, RAD51C, ERCC3,
AEN, CNKSR1, RAB1B, PTGES, POMGNT1, ASCC2, THAP10, UBXN6, INPPL1, NSUN3, SIN3B, TSPYL2, IFT25, SUPV3L1, TMEM259, DNTTIP2, PIP5K1A, GRN, CAPN10, RBBP6, STX3, SMURF1, SPSB1, HSPA1A, HSPB3,
ORAI3, TOB1, CD2BP2, SEC61A2, TYK2, ZNF195, ARID5B, SNAI2, PLEKHH3, ALDH7A1, ODF2, PLD3, DNM1L, ZBTB17, ACTR1A, ELF4, RAB33A, GPN2, CUX2, CD8A, KATNB1, EDN2, CCDC90B, CATSPERH, NSMF,
MAGI1, HINT1, TUBG2, PPY, HSPA6, ADAMTSL2, HCFC2, PMCH, ZC3H12A, CIC, ZNF358, FAM53C, PSMD3, RNF19B, FUZ, BRD8, USP20, ALG12, PILRB, ATP13A2, SUPT7L, PRKD2, TBP, RABGEF1, ECM1,
TBK1, CORO1B, HTRA2, TP53I3, NOL3, NR2C2, ERCC5, KMT5A, ALDH1A3, RUSC2, SMARCD3, ZBTB32, PLEKHO1, PPP1R2, CNPY4, BRD9, TBC1D10B, CD2, PDLIM7, GZMK, TAF2, HMOX1, UBAP1, ATP6V1D, PRM2,
HLA-F, MOSPD1, HLA-A, GAD1, RRP12, PGK2, NFKBIE, PLOD3, CYB561D2, FFAR3, PI4K2A, CDKN2AIP, KLK2, C6orf89, CAVIN1, PDCD10, SLC39A1, RGL2, CHN1, TNFRSF12A, DCLRE1B, CSNK1G1, ASB6, IDUA, CHMP1A,
NTN3, GNB2, POMZP3, KRT17, PLXNB2, GBX2, CCND2, CRY2, GNA11, DVL3, TNKS2, TRIM16, ARFGAP3, ELMO3, SIRT2, CASP8, ZFPM1, UBA52, MYH13, OXSR1, CXCL13, SRC, WDCP, HSF2BP, CCL5,
HSPA1B, GZMA, GRK1, TIPARP, DRD4, POPDC3, CALY, DHX58, POLR3F, POLGARF, HMG20B, H2BC12, TNFRSF10B, PPP1R26, TRIAP1, CDIPT, HACD1, CYB5R1, DNM2, RBM22, FGF3, ZNF205, SLC2A5, ZNF692, PPFIA1,
NT5C, MICA, PYGO1, OFD1, CASP9, PIWIL2, TJAP1, GTF3C1, CPLX3, DYNLT3, PRCC, LGALS3BP, RNMT, HOXA5, TSC22D4, VAX2, NPDC1, VPS4A, UQCRQ, RAB11FIP5, ELL2, SIRT1, DGKA, RAP1GAP, FADD,
MXRA7, DNAH17, PRKAA1, SEMA6C, NUDT9, TEX14, CIB1, TOM1, PRRG2, NECAB3, HSPB8, PDE2A, APBB1, PSME2, STN1, UBA3, NR1H3, DCUN1D2, TRIM11, PRSS22, VSX1, MAPKBP1, PLTP, CPT1B, FBXL6,
RLN1, MAP2K1, LIPE, TKTL1, PARP6, SGCA, CHD8, TRAFD1, CLCA2, PRSS8, DNAJB5, STOM, PSMC3IP, AKAP8L, MTA2, PIAS3, PPP1R13B, IL1A, MVP, ZBTB7B, AOAH, ITPKC, PFKFB4, LOC102724023, MCAT,
MKNK1, RPP38, EDC3, ZNF222, TOR4A, ACOT7, CDC37, NADSYN1, AGAP4, XYLT2, NKX2-8, SRPK3, FAM246A, GIPC1, CDH22, CLK3, NGB, COQ6, CAMLG, SRP14, CSGALNACT2, HSPB7, PPP1R13L, SUN2, CHMP5,
PXDNL, INO80B, TWNK, MEGF6, FAU, CHRFAM7A, ANKRA2, PPP4R1, PIGG, EPS8L2, HSPBAP1, ATP6V0B, SAP30L, POLR2H, ENTREP3, SCNN1D, CUEDC2, MRGBP, ARHGEF2, WDR44, ACTL7B, IL1B, ZNF688, EXOSC10, IKZF1,
BARX1, C1QL1, ZNF629, PXDC1, TLE6, ZNF282, PLEKHO2, SLC25A28, UBE2M, SCML1, TAOK2, DOLK, MARCHF5, MED15, KDM8, POLG2, CHKB, HOXA4, ZNF473, SH2D2A, DMTF1, CHEK1, TRPM4, WDR6, CREB3L4,
PICK1, FLNA, MRM2, IFT20, TUBGCP2, MAPRE3, CRYGC, STARD3, NELFE, RECQL4, RPRD2, NAXD, ZSWIM8, IQCC, PJA1, DUSP28, TSPO, RGS2, IGHMBP2, LIF, ZNF593, STK17A, HOXB13, DYRK1B, TUBA4A,
NCLN, ZNF212, TP53BP2, PAGE4, ACP2, ADPGK, KLHL2, SLC52A2, AMZ2, CDC37L1, MEPCE, MATK, MAP3K14, SIRT7, ERCC6, TEX264, KAT2A, RING1, YBX3, TOLLIP, DZANK1, GALE, EFCAB6, SH3GL1, CBX4,
RGS20, SBF1, STX4, ALDH3A1, PTHLH, MYL5, MLF2, HOXA1, NPY, DMPK, TTC4, ANO1, GSTT1, MAPK12, SH2B1, SLC29A3, MAN2C1, CHRNE, PI4KB, TRMT2A, GTF3C4, PGAM2, TRIM13, ABCB9, CPNE7,
SNAPC2, ADAM28, GADD45B, SLC48A1, EHBP1L1, RBM4, FDX1, FSD1, MOCS3, CTDP1, ZNF536, FNDC11, DSN1, CDK20, PYDC1, IFNG, RBM10, PKP3, UBTD1, HTATIP2, SPNS1, MTERF4, WHRN, PSTPIP1, CRIPT,
SPATA2, PGRMC1, CLCN1, PLEKHF1, NPHP4, SLC22A17, LMAN1L, SDC4, TNPO2, PCBP4, HIRIP3, ZNF211, GPR87, SLC61A1, ARPC4-TTLL3, ZDHHC11B, BMP8B, UNC119B, TNFRSF6B, BTBD1, ARSD, KIF21B, VDR, ZKSCAN5, GPR153,
RBM48, ZNF446, FAM50A, HECTD3, KRT3, PRKRIP1, UNC13D, IKBKG, TP53TG5, CCDC93, ZNF324, MICAL1, TPM2, SLC25A14, AAGAB, ISCU, DAZL, CCDC22, TSEN34, HPS5, COPS7B, MTCH1, RIPPLY2-CYB5R4, FRS3, CLDN4,
HSF2, CAPN11, IPO13, FAM110D, ZDHHC18, QRICH1, RCC1, UBA1, SAA2, PER3, LRRC42, ATXN2L, ABCD1, SEC31B, KLHL12, BCL11B, LRRC14, HLA-G, ZBED5, TSC2, TNFRSF10C, ADAMTS8, FANCE, SSH3, VAMP7,
FTSJ1, PEX10, BAG6, METTL25B, SLC12A4, PMS2, SH3GLB2, VBP1, DOK4, RNF40, HDAC7, ABCC3, TMEM184B, ITGAV, LAMC2, SEC24C, OGFR, MAPK8IP1, MTMR1, IL13RA2, ZDHHC7, NPAS1, DHX30, MYNN, MISP,
CSF2, KANSL2, GYS1

Decreased expression (678):
HMGA2, MNAT1, PLS1, PCCB, SLC25A13, MYC, HERPUD1, ZMIZ1, RSU1, PYCR1, CDC20, PSMG1, PLK1, LOC124907782, POLE2, C5, PKIG, HEATR1, LSM6, MELK, C2CD5, MYBL2, ZW10, PLEKHJ1, RPIA,
ITFG1, EPB41L2, HMGCS1, TIMM9, ANO10, PSRC1, MAP3K4, MYLK, UGDH, SPAG4, IARS2, ALDH1A1, PECR, NCK2, CCNB2, DERA, GET1, OXA1L, HS2ST1, TRIB3, PGM1, CCNA2, IGF2BP2, PHKB, TCTN1,
NUP133, PCBD1, ANXA7, SYNE2, SCCPDH, MTFR1, LDHD, SLC35F2, CHEK2, HMGCR, SOAT2, PEG10, MRPL12, STMN1, FDFT1, ENOPH1, PROS1, CCNB1, FGA, CASK, DDX3Y, NENF, MSRA, EIF4EBP1, NUP93,
GLOD4, ITIH2, APOH, RFC2, KIF4A, FABP1, FAT1, ELOVL6, CLIC4, AHSG, USO1, SLC35A1, ITGB5, DDX10, FGFR4, KIF15, DNMT1, ISOC1, GTF2E2, CDK4, CDKN1B, A1CF, MIS18A, FGB, SMARCC1,
CASP7, NIPSNAP1, EXT1, TOMM70, TXNDC5, SERPINA1, MLLT10, HAT1, SERPINA6, NPC1, CPB2, LARS1, ASGR2, CDK6, COL1A2, TPM1, BLMH, NR1H4, SERPIND1, CTNNAL1, GLDC, AK4, LBR, CEBPA, SERPINC1,
TFB1M, MTA1, APOA2, ANG, ASCC3, BNIP3L, SLC30A10, UGT2B28, ZNF586, AMBP, APOM, LTBP1, ATF6, ABCE1, RNASE4, CHMP6, TM4SF5, MAPK6, ADAM10, FBF1, CPED1, MSH6, RPL36AL, COL6A3, RGN,
GPHN, VRK2, PLSCR4, NAA15, PPARG, CDK14, ADH6, FGL1, NUP85, SNRPA, HNRNPA3, KDELR2, TM9SF2, AARS1, SUSD4, TCERG1, ATP2B1, FGG, MX1, DOK5, NFIL3, DARS2, APOC3, SAA4, ADSS2,
PLG, EHBP1, UGT2B17, ACOX2, ANAPC15, ASGR1, PDGFD, CNTLN, POLR2I, FBL, SLIT2, SEMA6D, PXMP2, NPR2, GMDS, BUB1B, ATP5MC1, CREB3L2, UGP2, WDR7, GIPC2, SULT1B1, LRRC17, LGALS8, NCK1,
SERPINA7, ITIH3, DAZAP1, ZMYM4, SEPHS1, TRIM24, MXRA8, DTYMK, SSBP1, UTP20, FGL2, ANKRD27, CER1, SLC17A5, PTPRK, LAP3, ERBB2, NBAS, PTGES3, PAFAH1B3, PAH, DAAM1, MRPL19, PEG3, MYO10,
AURKB, EIF2B3, S100A4, FZD4, KLF6, LIPC, CRIPTO3, DDX46, MRPS30, CPQ, APOA1, G3BP1, ZNF280D, TBC1D8B, USP39, EML4, CFHR2, BHMT, SOBP, LIN28A, SYNGAP1, FRY, BIRC5, FAM114A1, ARB2A,
BNC2, DET1, SLC2A10, RPS5, EHHADH, L1TD1, NNT, MAN1A1, SLC2A2, AGL, TTC3, VTN, RAB15, PRODH2, PDIA5, ACSS3, BRD7, DLGAP5, NCAPD2, SLC11A2, RABGAP1L, ADD3, MTHFD1, UBR5, RPS6KA3,
MACF1, AGMAT, MBNL3, EMC2, PAPSS2, TTK, ADTRP, PALM2AKAP2, EPRS1, DENND2D, GATM, GFOD1, CTSL, AIMP1, ARHGEF28, RABL3, TLR5, DNAJC15, ANAPC1, FN1, TBC1D5, MPZL1, TMEM97, MGAT4A, PPP2R3C,
CUX1, TOP2B, PRUNE1, GDPD5, MYOC, PLA2G2A, ICAM2, AMMECR1, URB2, ROCK2, COPB2, EBAG9, LMNB1, HNRNPA2B1, ITGB1BP1, ELOVL2, MAST2, EIF2D, TTF2, PFAS, CPPED1, GLI3, TTC27, LYZ, MDN1,
DCPH1, CCT8, CZIB, ELP4, GDF5, ANK3, VASH2, EIF2AK3, SMARCA5, CDO1, SMARCA4, XPO1, PIP4K2A, CALU, LPGAT1, HMMR, KNG1, HCLS1, PCDHGA10, NOL11, PUM2, GNAQ, EPB41L4B, MGP, CAMKMT,
NUP37, NUDT3, AQP8, CLEC1A, BFSP2, LRP2, NR3C2, PDGFRL, HYOU1, NUP205, PIGR, CRABP1, BCL7B, CPNE2, RPS4Y1, GSTK1, LRPPRC, ACSM2A, WASF2, NAV2, CCT6A, FRYL, MYRIP, PTPRG, SLC35A3,
LRRC32, DPYS, CDK19, PEPD, DCN, HIBCH, NREP, ASPM, PTPN12, XYLT1, CFI, VGLL4, MTR, FARP1, IFNGR2, GPC3, DIXDC1, GAS2, LRRC8D, TNKS, TAF4B, GAR1, DPYD, MCTS1, DMAC2L,
NCALD, TF, VCAM1, HNMT, CCDC170, GRB10, RRP15, HPD, ALDH8A1, SPTAN1, LRBA, MRPS7, LPP, SQLE, COMMD10, AP3B1, COX16, EVL, COL3A1, ZNF273, MYH10, LRP6, SEC23A, PBK, MAP3K1,
CTAGE8, LTN1, DDX18, CLIP2, UGT2A3, ENY2, TRHDE, NCOA3, CD302, ANGPTL8, RSBN1, AMDHD2, COBL, MYO5C, RHBG, MATN1, YWHAH, NRIP1, RGS7, CDK1, CEP83, PDZK1, SLC17A2, TMPRSS3, POT1,
ARL6IP4, C4BPB, NOVA1, CTPS2, GPT, ENPP1, DOCK4, NETO2, VCAN, HDAC2, FBN1, SDC2, PRKCE, ANKRD28, DNAJB6, ASAP2, SRBD1, SERPINA10, UPB1, AURKA, HPX, EYA3, FLVCR2, AVPR1B, RHOBTB1,
HAVCR1, TAS2R4, NDUFA10, SDF2L1, HBG1, ORM2, METTL1, PID1, NUP88, IGF1R, LARP1, RAB11FIP3, LOC124907012, FIRRM, ESM1, PWP1, PDSS2, PEBP1, TMPRSS6, UBE3C, CERK, ACTG2, ELMO1, POP5, ERBB3,
TIPRL, CDK7, TMEM123, MRPS27, BCL7A, SYT2, CNOT7, USP46, TMT1A, GDPD3, TOP2A, PTX3, PRMT2, SYNCRIP, C8B, LEFTY1, PNPLA3, OIP5, CEP170, THBS2, CILP, PARP1, CALB1, NID2, AGXT,
FLT3, MEF2A, MAGOHB, DIP2C, CFAP298, NCOR1, TCF12, MRPL42, HPR, CNDP2, PSMA3, SNX5, TTC28, NANOG, UBE2O, APOB, WDR43, FCGBP, GLRX5, IKZF2, MRPL48, PON3, PIPOX, MSH2, TRMT13,
CCNH, SMC5, ATP10A, KHK, GPC5, TRAF1, CDK17, ZIC3, GOLGA3, PDHA1, LDHA, VPS13A, FAAP100, IGFBP1, PHB1, PRKDC, GCSH, TRPM3, PPP1R7, SLC27A2, ACOT9, DSCC1, SEC63, INTS3, ADAMTSL3,
TGFBR2, CADPS2, SCARB1, TASOR2, ART4, HACD3, NPHS2, VAPB, DUSP9, GPRASP1, ERC1, PTGER4, NRAS, NIPAL2, NEMF, COL21A1, HADH, U2SURP, MT-ND5, FBXL7, CFHR5, CACNG4, PCYT2, PLPBP, COL5A2,
ARHGAP24, BSG, ZNF443, SEPTIN11, MGA, RBMX, TMEM176A, NT5DC2, SNCAIP, BCLAF1, MRPL3, FHL5, TIMM13, DNAJC22, GNG4, ZNF253, FOXN3, RNF144A, ABCD3, BMX, HIVEP3, VTA1, FHL2, STAP2, DLAT,
SPC25, GSTM5, TASP1, SERPINF1, THSD7A, KCNK12, DROSHA, HJURP, MTUS1, XRCC5, KCTD12, SLC66A2, FBXO11, UBE2D4, RMND1, CDX1, TFF3, F2R, ERO1A, CENPE, KLHL9, SCFD1, CEBPG, POU2F1, PLPP6,
ABCC6, GABRA2, IFT81, SMC3, DFFB, NUS1, SGCE, TGFBR3, GOLPH3L, AP1AR, TMED10, RBM12B, NFE2L2, CCL15, TLE1, RTRAF, MDH2, GALK2, COL18A1, OARD1, MOSPD2, LEFTY2, RAP1GDS1, FPGT, UBE2E1,
MRPS17, COPZ1, KCTD11

Gene set: CRCGN008_HEPG2_24H:L15
benzo(a)pyrene 5.04 um perturbation at 24 h in HEPG2 (Carcinogenome)
